Integrated Motif Activity Factors GSE104537 2
Homo sapiens, Enrichr library RNAseq Automatic GEO Signatures Human

Study: GSE104537
Set type: genes differentially expressed between conditions of a GEO RNA-seq study

Up-regulated or higher (250):
ABCB10 ABCC5 AC004057.1 ACSS3 ADAM9 ADGRD1 ADPGK AFF1 AGGF1 AK5 ANAPC13 AP2A1 APH1B APOBEC3C APOL3 AREL1 ARPC1A ATP6V0E1 ATXN7 AVIL B3GNT2 BMP2K BRWD3 C12orf76 CAB39
CAMK2N1 CAVIN2 CCDC122 CCDC144A CD46 CEP120 CHIC1 CHMP1B2P CIAO2A CKB CLDN12 CMBL CNEP1R1 COMMD8 CPE CROT CRYBG1 CSPG4P12 CTD-2021K4.1 CTD-2287O16.1 CTD-2583A14.10 CTR9 CTSH CUBN DCAF6
DCAF7 DDX18 DENND10 DENND4A DENND6A DNAI3 DPY19L1 DPY19L3 DPY19L4 DTWD1 EDA2R EIF2AK3 EIF3H ERBB4 ETV4 F2R F8A1 FAM13C FAM171B FAM20B FAM234B FBLN2 FER1L4 FGL2 FPGT-TNNI3K
FRK FSIP2 FSTL5 GALNT13 GET1 GGPS1 GID8 GPR162 GRAMD1C GUCY1A2 GULP1 GXYLT1 H1-2 H2BC15 H2BC18 H3C6 H4C9 HDAC9 HSPA4L HTR2A HYDIN2 IER3IP1 IGF2BP2 IKZF2 INPP4B
INPP5A INTS2 IPMK IRF2 ISLR ITGA1 ITPRID2 KCNS2 KLF3 KLHL28 KLRA1P LAPTM4B LCLAT1 LRIF1 LRRC39 LRRK2 LYSMD2 MACIR MAL2 MAMDC2 MAML3 MANSC1 MAT2B MATN2 MDM2
MIER3 MIPOL1 MLH3 MROH8 MTMR4 MTRNR2L10 MTRNR2L11 MTRNR2L3 MYL12B NECAP1 NECTIN3 NIBAN1 NIPA1 NKIRAS1 NUDT12 NUFIP2 OGFRL1 OSBPL1A P4HTM PAIP2 PANK1 PAPLN PCDHGA12 PCDHGA2 PCDHGA4
PCDHGB4 PCDHGB5 PCGF3 PCMTD1 PDCD4 PDCD6 PGAP4 PLAGL1 PLBD2 PNRC2 POLR1F PPP2R2A PRDX3 PRR13P5 PTCHD4 PTER PTK2 PUDP RCBTB1 RFX3 RIDA RNASET2 RNF111 RO60 RP11-466H18.1
RPL18AP3 RPL34 RPRD1B RPS4Y1 RPSA RRM2B SCAF11 SCN1B SCYL3 SECISBP2 SELENOT SEPTIN5 SFT2D1 SFT2D3 SLC16A7 SLC30A1 SLC35B4 SLC36A4 SLC9A6 SMIM13 SNRNP27 SPATA18 SRGAP2B SRGAP3 ST8SIA1
STAMBPL1 STK3 STK4 TAF9B TENT5A THSD7A TIGAR TLR4 TMBIM4 TMED7-TICAM2 TMEM182 TMEM212 TNFSF13B TNRC6A TNRC6C TOMM6 TP53INP1 TRIM23 TRIQK TRPC4 TSC1 TUBA4A UBXN2A UGGT1 UHMK1
USP32P1 UTP25 VAMP3 VPS26A VPS33A VRK3 VTA1 WEE1 WNK4 XKR9 ZBTB34 ZNF226 ZNF23 ZNF274 ZNF280D ZNF470 ZNF493 ZNF528 ZNF542P ZNF585B ZNF605 ZNF610 ZNF626 ZNF655 ZNF75A

Down-regulated or lower (250):
ACO1, ACTBP2, ACTG1P9, ADIPOR2, ADO, AGBL5, AGO1, AKT2, AMBRA1, AP1B1, ARAF, ARFGAP2, ARHGAP1, ATXN1L, BABAM2, BAD, BCKDK, BRD3, BSDC1, BSG, C6orf47, CANT1, CASP7, CDK16, CENPN,
CFAP298, CHPF, CHTF8, CLINT1, CLSTN1, CMTM4, CNNM4, CNP, COA3, COL4A2, COL6A2, COPZ1, COX6A1, COX7A2, CS, CTD-2063L20.1, CTD-2410N18.5, CTDNEP1, CYTH2, DCAF11, DCTN5, DELE1, DGKZ, DLGAP4, DPCD,
EEF1A1P1, EEF1A1P10, EEF1A1P12, EEF1A1P13, EEF1A1P14, EEF1A1P16, EEF1A1P17, EEF1A1P19, EEF1A1P22, EEF1A1P24, EEF1A1P28, EEF1A1P3, EEF1A1P30, EEF1A1P32, EEF1A1P4, EEF1A1P6, EEF1A1P8, EEF1A1P9, ELOF1, EMC10, EPN1, EVI5L, FAF1, FAM234A, FARP2,
FBXO32, FBXW5, FCF1, FERMT2, FNTB, FTH1P12, FTH1P16, FTH1P20, FTH1P21, FTH1P23, FTH1P3, FTH1P5, FTH1P7, FTH1P8, GALM, GLCE, GNA12, GPR176, GTF2I, GTF3C2, H1-0, H2AZ2, HECTD3, HMCN1, HMG20A,
HMG20B, HNRNPA0, HNRNPA1L3, HSPA5, HSPG2, IP6K1, ITGA10, JSRP1, KANSL3, KATNIP, KDM5C, KHSRP, KIAA1191, KIAA2013, LAMP1, LAMTOR1, LARS2, LBR, LETM1, LOXL1, LRBA, LTA4H, MAFG, MAGEA11, MAN1B1,
MAZ, MEA1, MED16, MED22, METTL22, MGAT1, MGAT2, MGRN1, MMAB, MRPS18A, MRPS23, MTCO1P2, MTCO2P12, MTCO2P2, MTCO3P12, MTMR6, MTND4P35, MXD4, MXRA7, N4BP1, NEDD8, NIPSNAP2, NLRX1, NPM1P27, NUDT3,
NUP160, OAZ1, OSBPL7, OSMR, PACS2, PCNX3, PDAP1, PGAP6, PHC1, PIK3R2, PLD2, PLEC, PMS2P1, PNPLA6, POFUT4, PPP2R2D, PRKAR2A, PSMB5, PSMD3, PSPC1, PTK7, PTMAP5, RAC1P2, RBM15B, RBMX2,
RCC1L, RCN1, RCN1P2, RCOR1, REPS1, RGP1, RHBDD1, RHOT1, RNF26, RNF41, RP11-122G18.7, RP11-439L8.2, RP11-553P9.1, RP11-624L12.1, RPGRIP1L, RPL13AP5, RPL36AL, RPL4P4, RPL7AP6, RPL7P32, RPL7P9, RPLP0P6, RPS6KB2, RUSF1, S100A6,
SCRN2, SEC14L1, SELENON, SLC25A44, SLC2A1, SLC39A1, SLC66A2, SNRNP200, SP140L, SPECC1L, SRPK2, SSNA1, ST3GAL4, STK25, STRADB, SUMF1, SUPT5H, TCEA1, TCEAL8, TCF25, TECPR2, THEMIS2, TKT, TLK1, TMEM123,
TMEM160, TMEM184B, TMEM41A, TMEM97, TOMM22, TPGS2, TPM2, TRADD, UBAC2, UBE2D2, UBE2L3, UBXN1, UCK1, ULK1, USB1, USP22, VAC14, VPS26C, VPS37B, WBP2, XXYLT1, ZDHHC24, ZFYVE21, ZMIZ2, ZNF362
